Gene list: CRCGN015_MCF10A.TP53.M_24H:O12
Species: Homo sapiens
Database: Harmonizome dataset Carcinogenome Chemical Perturbation Carcinogenicity Signatures
Description: amsacrine 10.79 um perturbation at 24 h in MCF10A.TP53.M (Carcinogenome)
Set type: small molecule perturbation
Association: gene-small molecule perturbation associations by differential expression of gene following small molecule perturbation
Measurement: gene expression by L1000 assay

Increased expression (1000):
PTGS2, TICAM1, DFFA, STK10, TIMP2, HERC6, ISG15, TP53BP2, IL1B, PPP2R5E, COMP, ZNF668, PHKG2, HMOX1, TUFT1, MX1, PMAIP1, PAF1, MYBL2, TRIM13, UBE2L6, MLLT11, TRPV6, LIN37, GPR137B,
GLRX, ALAS1, SF3B4, CORO1A, RNF25, ZNF394, IGFBP3, ELF4, IL17RA, ZNF821, GTF2B, IL36G, SBDS, RUBCN, MAPK7, CCNE1, SAMD9, USP36, PRR13, SQSTM1, POLD4, UBQLN2, ZGPAT, THEMIS2, TGFB3,
MYH9, ATG101, FZD1, ESS2, KLF11, IDH2, MED9, MVP, RLBP1, INPP5K, CDK11A, LRRC32, MYBPH, ARID5A, IRF7, DNAH2, NFKB2, IRF9, ACAA1, PICK1, PMP22, CDPF1, STX4, STARD5, TBC1D17,
ZNF232, SH3BP5, C6orf89, IKZF1, MUC1, STAP2, PTPN6, PCDHA10, ATF5, KDM6B, IL36RN, ARHGAP8, ISG20, PPP1R15A, MICAL1, DNMT3A, IL23A, GDPD3, GDI1, INHBC, MTMR14, EPN3, ANGPTL2, LY6G6C, GMEB2,
CADM1, SPIN2A, ICAM1, E2F1, CALCOCO1, COQ10B, KCNMB4, AICDA, EAPP, KDM8, EGLN3, CLDN4, LIMK2, OGFR, TNF, ARL4C, KIAA1614, MYF5, PPP1R16B, DUSP8, SOX4, PPP4R3B, OSGIN1, IPO13, FBXL18,
PCDHGA9, KIF26B, CIRSR, MICALL1, KLK1, MKNK1, SLC35F5, IRF6, THBS3, CCNE2, SNX7, ZFPM1, ASPN, SIRT6, CSDC2, TNIP1, BLNK, PYHIN1, SAP25, CPTP, LSR, HECTD3, ANXA9, GRB7, RAP1GAP,
RND1, ATP6V1E1, ADRA2B, KLF13, ZFTRAF1, INAVA, STX5, FBXL12, ADORA2A, HSD17B14, ATF3, MSX2, WBP2, MAP2K1, MEF2C, TOE1, TOP3B, USB1, TMEM127, TLCD3A, ADGRD2, TRIM62, ACTL8, COL8A2, BRME1,
DDX19B, FKRP, RMC1, KRTAP1-1, LOC102723996, ANKRD37, GPR50, ZG16, ZSCAN2, PXDC1, CHST1, MICB, PLEKHO2, CNPY4, ZBTB48, PNRC1, PSMD2, RING1, NRBF2, LRRK1, KHDC1L, IRF3, GBA1, NFATC4, ARMCX1,
RELA, CLEC4M, JOSD1, TCIRG1, RIGI, DHX58, GABARAPL1, KERA, SUPT5H, MMP15, ZC4H2, GPER1, CRLF2, CDC25A, LRRC15, VPS37B, ZNF222, RRAGC, CASP7, HLX, CAPN1, ZNF136, E4F1, PDE1B, CLN3,
SLC2A1, DNAJB2, PRSS53, COLEC12, PCK2, MC4R, G6PC2, ZNG1A, ATP6V0D1, TRIM15, KLK10, AIPL1, IL22RA1, NFATC2IP, CYRIA, PRSS22, EPHB1, ALOXE3, KLHL18, SIX6, COL21A1, MT-ND5, AQP8, PTK2B, EFR3B,
BSDC1, SRP54, ACHE, CES2, PSG7, SLC25A44, SUPT6H, CCL3L3, CD2BP2, ZNF682, SLAMF1, RNF40, LOC102724652, PSG2, EFNA1, ENTREP2, CLDN14, CWH43, ADAP2, APOBR, GNB3, TGM4, RALA, CD74, LMAN1L,
SERHL2, TOR1B, CDK3, CACNB3, NCDN, ULK1, ZIC1, SLC7A4, CDIP1, TACR2, ARHGEF2, PBLD, SHISAL1, DGCR8, GRAPL, ARPP21, PLEKHM1, NGF, NTN3, CCDC71, SMUG1, UBTD1, OSBPL2, SLC61A1, IP6K2,
ZNF79, CCN5, PODNL1, GFI1B, FCHO1, KRT23, RFWD3, LHB, SLC2A11, ZNF557, IFIH1, RBM48, VPS33B, NECAP1, TAAR2, CTSA, TFIP11, TMEM265, SLC12A9, GFOD2, VIPR1, FETUB, NDEL1, PRKRIP1, NRDE2,
ZNF671, STAT3, DUSP14, TSHB, TRMT2A, EPS8L1, CA7, LPA, SP140L, TOM1L2, CACNA1C, NANOS2, DAZL, CD37, GUCY1A2, TRIM46, WNT7A, SIDT1, RANBP10, MS4A12, HSPB3, TSPAN15, FAM90A1, RFPL3, UBE2Q1,
ARHGEF18, SLC6A9, IL25, GPR12, CLN8, PTGDR2, RNF186, MAP7D1, CD177, EVI2A, GUCA2B, E2F8, NHERF4, SLC9A5, FABP3, IL10RB, CHD8, KRT83, PPP1R14D, NDRG4, TUSC2, BEST2, ECM1, PSMB8, ATPAF2,
TCHH, COLEC10, MAGI1, RABEP2, APOBEC3F, LGALS9C, HLA-B, MGRN1, ARHGAP44, PLCH2, GMEB1, CYTH2, RIPK1, GHRH, ZC3H12A, GPR162, MAP3K9, HTRA1, SAA4, MZB1, IL20RA, ZNF669, BMP4, MAP6D1, NXPE4,
OR12D3, SLBP, SPEG, LYPD3, MICAL3, FAM110B, MMP24OS, H2BC21, RNF2, XRCC1, CTSD, FGF3, ZNF8, PLEKHO1, APOF, USP11, TKTL1, CHST5, TDO2, STX12, CPT2, PTPN7, FSHB, PADI2, TNFSF15,
C8B, KIF13B, PGPEP1, TREML2, RHOG, COL9A2, CDSN, ACKR3, PEX26, TAS2R1, TRPV5, OR10H3, ZNF492, KRT32, SGTA, MOG, CIAO3, ADAMTS12, FBXW10B, OR2H1, MMP13, SLC6A3, GYS2, ZNF550, CRB1,
RNF39, DNAH17, ZSWIM8, PLA2G15, CCDC30, SLC38A4, ARSA, KCNK1, THBS2, USP18, CMKLR2, SHFL, CHP2, TGM1, EFNB1, IER5, CYP21A2, STYK1, GABRD, NACAD, NTSR2, FOXE3, ETV3, RPE65, N4BP1,
WRNIP1, ADGRG1, SLC7A2, KLK14, TOX4, PPP2R5B, CELF3, IFNAR1, CDX4, PPARD, ARRB2, ELL, HTR1A, CSRNP2, CACNA1E, TREX2, N4BP3, DIPK2B, YIPF3, CEACAM7, ELOVL4, PRAMEF10, VAV1, NEUROG1, ADRM1,
MUC3B, TRAF6, TBKBP1, CANT1, FN3K, PRRX1, TOMM34, YIPF4, GDPD5, GRK3, F11R, RUSC2, ZBTB17, ATG2A, MYBBP1A, ZNF14, DOC2B, PANX1, HAO2, GHSR, CCDC40, TRIM21, TNFAIP8L2-SCNM1, MAGEB3, GPR132,
SCAMP5, DEPDC5, GCGR, RIPPLY3, TMEM45A, ITPKB, ZNF345, RHCE, TAS2R16, PSKH1, XRCC3, CLCNKB, TULP3, TNIP2, ZNF646, CAMTA2, MOCS1, TM7SF2, BCL2L11, PLAGL2, PLD2, PLEKHM2, PLGLB2, MYH14, KLK13,
TRIM10, WDR26, RAB9A, GPR21, TOR1AIP2, LINC02210-CRHR1, FOLR3, NUDT19, TMEM40, SP100, CYB5R1, IFIT1, ZNF155, PSG3, INHBE, GRM2, INSRR, SSTR3, NUPR1, ITGAL, CRX, GATA2, FBXL6, GALR2, CLSTN3,
MUC13, PROP1, CYTIP, MEGF6, IKBKE, PSMD4, MTMR10, KRT8, MAP3K7CL, VTCN1, GPR37L1, RAB11FIP1, GNRH1, LOC102725023, FBXO28, PSG6, PLA2G4B, EFCAB6, SLC10A1, KLC3, CYP17A1, PI3, KATNIP, CDON, ZNF212,
PTPN21, MMP27, CKB, SLC16A8, RNF167, HYOU1, ZNF350, EIF2AK3, CYP2J2, CYB5R5, NEU2, SART1, PBXIP1, TEX14, FSCN2, MAP4K2, TRNAU1AP, PPME1, PIGA, TRAIP, RAB6B, EMX2, VCPKMT, C5, LRFN3,
CEP135, AGER, DGKQ, GH2, ARAP1, SAMD4B, ICAM5, JMJD4, CHRD, TRIM49D2, OSER1, TAF11, SLC9A2, ALDH3B2, TMEM132A, PSD4, NDRG1, ATP8B2, HSD3B2, YJU2, CLIP2, TRAFD1, EGFL6, HPSE, C8G,
CSF2, WDR33, LCAT, MYH15, MMP24, BPHL, TRPM2, CCL20, UCP1, DDX27, MED25, GPRC5D, FGF18, ZNF3, GNAT1, ADAM2, WNT11, PROZ, DNAJB9, ADAMTS5, PPFIA3, CYP20A1, SPSB1, CNGB1, ITGB1BP2,
SYNPO, HBEGF, RCE1, HAO1, RCBTB2, INSL5, RHBDD3, RFX3, CCT8L2, CPSF7, RNF31, ABHD11, PLA2G2F, SLC12A6, TCP10L, OLFML2A, OR7C2, MMP17, FCN2, SAFB2, PEA15, ABHD4, CYP2C19, PDE6B, SERPINI1,
PLXNB3, ARMC9, CA4, CD53, SLC22A14, AGTR2, NEUROG3, ZNF536, PCP4, STEEP1, MMP2, SUPV3L1, TMEM115, TOR3A, DAO, SLC39A2, ONECUT1, MAPK8IP2, PPFIA2, GPR85, CBX4, ZFPM2, CCDC33, IFI35, ASAP3,
CENPT, KRI1, SDC4, GNGT2, DHX38, DOT1L, AP5Z1, GAL3ST4, CHRNA6, CLXN, NOTCH1, WASHC5, ERBB4, MOBP, CD19, B4GALNT1, CX3CR1, EHBP1L1, LUZP4, MACO1, GH1, NCR3, ASB6, ZNF225, WBP1L,
TFR2, PAGE1, SEMA5A, P2RY4, THY1, PSMB9, WFS1, PSORS1C1, OCM2, HHLA1, LGI2, JCAD, RELB, MASP2, ULBP1, SLC26A1, OR11A1, ALOX12B, HOXA3, RUNX1, TCEA2, MYD88, ZNF257, SHH, EVPL,
OGDHL, FLG, RTN2, SEMA7A, NHLH2, VCPIP1, TLR7, FUT1, ABCA1, CRY2, NBEAL2, ADAP1, GAGE8, CLDN8, SLC6A12, VAMP1, CNTN2, MNT, PSG4, CHIC2, AIFM2, NGB, ANO2, CACNA1B, CSHL1,
EHD1, MOSPD1, PLCG2, OPLAH, TAS2R3, LCE2B, RAB17, CCR9, PAOX, IP6K1, TAOK2, TERT, CPSF4, REM1, ACADVL, SLC30A4, ZNF304, OTUB1, CNPY3-GNMT, ZNF764, PLAAT2, ELL3, RAB21, GTPBP1, CDC42EP1,
APOL3, DZANK1, STXBP1, SPON2, FGF22, CA5A, BCAS1, RDH16, SLC34A1, SBF1, TRPM8, SPANXB1, HECW1, SLC49A3, SEPHS2, HSD17B6, CASZ1, PRDM12, CIC, LOC124906280, USH2A, IL10, DIPK1A, GAN, KCNG2,
CCDC106, SNAP29, RPGRIP1, DGKA, NTNG2, KDM5C, OR10H1, CMKLR1, ALAD, DDX60, WIPI1, PFKFB3, GSDMB, SLC10A3, SOD2, RAB30, SIPA1, ZNF701, SLC9A1, COCH, PIK3CA, UGDH, CCR8, OAS2, DNAI4,
EPX, MC5R, UBASH3A, RGCC, KRT2, RHAG, OR3A3, LRRC42, SDF2, ARFGAP1, MFAP5, MAFF, ORM2, NPHP1, PRKG1, HMX1, GPR68, C5AR2, KCNJ14, DMPK, PLK3, H2AB2, RASL10A, DERL1, PLAC1,
BLZF1, NABP1, ZNF324, BMP2K, PHF13, LIN7B, OR2S2, SMPD1, NEK11, PDE12, TYW2, S1PR5, WNT7B, HDHD3, UFD1, ZBTB39, COL9A1, OVOL1, DOK5, RRM2, ZNF221, HTR2C, TTLL7, MSTN, GUCY1A1,
RAP1B, FFAR3, SDHA, DAPP1, CFAP74, RTP4, KIF21B, UPK2, CIDEB, CNPPD1, B3GALT4, ADCYAP1, ALKBH4, INO80D, CDH22, CYTH4, ATP2A3, ZBTB3, PPP1R13B, FCN3, KCNJ2, ACVRL1, RBM38, ITFG1, TCEAL2,
INA, PRDM11, SDK2, ZNF34, ZBTB43, DENND2B, KIR3DL2, TKFC, ORAI2, CFB, KLK5, GPT, KISS1, VNN1, CCNDBP1, GPC1, COL11A1, CYSLTR2, CNGA1, IL12RB1, EHD3, RNF123, PGLYRP4, DERL2, CAB39L,
MGAM2, ARHGAP4, MRM3, RNF208, ASMT, MTNR1A, TBC1D10B, ZNF549, IL19, TRIM45, CALCR, NOX4, KLHL1, FAAP20, RASA2, FDXR, GAGE1, CHRNE, DDX41, GFM1, OMG, PLEKHS1, RUNX1T1, ABCG4, HRH3

Decreased expression (813):
DDIT4, ASCC3, NLRP4, PSRC1, KIF20A, CD81, TOP2A, CCNB2, CD320, CDK4, MYC, ANXA2, LBR, TCERG1, CDC20, MNAT1, IARS2, HOXA5, UBE3C, MAP3K4, MRPL12, ANKRD10, PGM1, TSEN2, OXCT1,
HSPA8, TIMM9, IARS1, KIF14, UBE2C, DNAJC15, G3BP1, HMG20B, PSMG1, GCSH, MRPL3, PLK1, PPA2, HDAC2, CRTAP, ELP4, SYNE2, PARP1, RPIA, UQCR10, BIRC5, PCMT1, SLC35A1, CSTF3, PTPN12,
TSC22D3, ANKRD17, DLGAP5, RHOT1, PPARG, CASC3, IPO5, INPP4B, TMED10, TGFBR2, DNM1L, LSM4, ANAPC1, RPA3, COMMD10, CPNE3, RYK, NME4, XPO1, CCNA2, IGF2BP2, EPRS1, CRYZ, CDKN3, ANXA7,
COPZ1, MPZL1, OLA1, CCNG1, HNRNPA2B1, MRPL19, PSMD10, NCK2, PIMREG, RBMX, TMEM168, GET1, COASY, DET1, WDR12, CAB39, NR2F6, THYN1, GTF2E2, SLC37A4, EIF3E, BZW2, CKAP5, ITGB3BP, RUVBL1,
PYGL, INTS8, EML4, GALE, ALG9, CENPA, SLC35F2, MEMO1, COQ3, LDHD, PYCR1, DDX46, NFU1, SRPRB, MYCBP, EXOSC8, ADNP, PPIP5K2, AP2B1, DPY19L4, IBTK, HMGB1, LARS1, ATP5F1A, APOO,
BST2, PUM2, CLTC, SYPL1, ZNF146, TSPAN3, OXA1L, CCT4, ARGLU1, HOMER2, MSN, TOP2B, TBC1D4, NUP205, POLE2, EHBP1, SLC25A2, FNDC3A, NIT2, HMMR, ZMYM2, SKIC3, MRPL42, KYAT3, DNAJC24,
GTF2H5, LPGAT1, SEC11A, PTTG1, POLR2I, AURKA, DNAJC10, R3HDM2, HEATR1, MRPS30, TFB1M, FABP5, NNT, PMS1, SPDL1, CTNNAL1, RPL39L, CSE1L, FBL, MTIF2, DENR, TSPAN4, TAC4, GTF2A2, MTREX,
TTK, B4GAT1, NUP93, BLMH, TCF12, CASK, ZDHHC6, SNRPA, SKP1, GTF3A, TSKU, KIAA0586, TDP1, C2CD5, LSM2, RPS5, POT1, PSMD8, ATRAID, TIPARP, RAP1GDS1, HNRNPR, SMC4, MBNL1, CKAP2,
ANP32B, NBAS, TUBGCP3, UFSP2, MRPS33, ADH5, C1GALT1C1, HELZ, PBK, DMAC2, MRPL58, CCT6A, DERA, TP53RK, TEAD1, RMI1, GPN1, ZFC3H1, DCTD, ABCE1, MDFIC, KIF4A, ANP32E, G6PC3, DEPDC1,
XPOT, IMPDH2, ESD, TIMM13, GTF2IRD1, THADA, CUL4A, NHP2, NUP133, BLVRA, SMYD2, HMGB2, COQ2, MKKS, DCLRE1A, NDC1, IDE, PNKP, PTGES3, NPM3, GFUS, JARID2, SLC25A24, RACGAP1, PRCP,
UTP20, TCFL5, HEATR3, DHX29, PIGK, GMDS, RHOA, LYPLA1, SLIRP, CBR3, SEPTIN10, HACD2, PRKDC, FAM114A2, ELAVL1, RTRAF, ZMYM4, CDCA3, SNRNP40, TASOR, PRMT1, SEMA4D, SNRPF, RPL36, CST3,
CDC23, SMARCAL1, NPY1R, COMMD3-BMI1, CPSF6, COMMD3, ISOC2, FBXL4, NUCKS1, MRPL23, ZNF638, CKS2, SMAD5, DDX10, OSGEPL1, SMARCE1, DCPS, ECHDC1, DNAJC1, RBBP4, RPRD1A, DEK, MGST2, CAPRIN1, UQCC1,
COPS4, FKBP5, NRDC, RPL21, HNRNPDL, EBNA1BP2, RAN, GRSF1, ANO10, NDUFA7, CAPN7, PRKAG1, PHF2, PGLS, NARS2, MRPS7, DYNLL1, THOC7, ALG6, NOC3L, UNC13B, CETN3, TRIM37, PRDX4, HLA-DRB4,
FASN, EIF2B3, PCID2, CLCC1, PRKAR1A, MAD2L1, NUP43, TRMT61B, NEK2, UBE2V2, MPHOSPH9, SNX24, MIA, WDR3, DBF4, NPC2, COLGALT1, TRIM44, NPM1, TRIP12, SSR3, DCPH1, GALNT11, HSPA1A, PCDHB16,
SPA17, MCTS1, KIF18A, ASPM, LANCL1, NFIL3, DAZAP1, NCOA6, SNRPD2, XPO6, HLA-DRB3, SACS, JADE1, CENPE, SEC23IP, SSR1, SIGMAR1, CNIH1, FARS2, PPA1, KIFBP, AUH, NAE1, APPL1, HNRNPK,
POLR3K, RACK1, COX10, GPHN, PTK2, RPS27L, LYRM4, NUP37, NECAB3, TSPAN31, NSA2, NR3C1, ZNHIT3, RPLP1, TOMM6, SSBP1, CHCHD3, CCT7, PDSS2, BMPR1A, SELENOF, CDC25B, MRPS27, ECI2, CEP55,
MICU2, POLA1, S100A4, NCKAP1, BMAL1, RAD50, BRD3, TBL1XR1, CDC42SE1, RAD23B, TBCA, CCT5, PPP1R14B, UIMC1, MTARC1, TMEM267, ALG5, INTS3, NME3, SMAD2, STX1A, CHEK2, SERPINB6, PPP1CC, PRKAG2,
RPS2, GIN1, RANGRF, STX10, TCTN3, COL4A2, AP3B1, WDR83OS, TMEM135, ZNF451, PCBD1, ACP6, RFXANK, LSM7, ARL6IP1, EXD2, YAF2, SUMF2, CARS2, LRBA, PIGN, RBM14-RBM4, ARL4A, CSTPP1, HSDL2,
UBE2E1, FRG1, MMS19, RPL17-C18orf32, DDB2, ERMP1, CLOCK, DDHD2, NDUFB6, CETN2, IPO7, TIA1, COA3, PITRM1, DHX15, UBE2S, VBP1, SRBD1, CAPNS1, PARP4, GNAI2, NDUFS4, SPTLC1, FKBP3, PAXIP1,
PIK3R1, NEK9, SETD3, SEPHS1, IMPDH1, EP400, TM9SF3, SACM1L, NMD3, TARBP1, THG1L, NIPSNAP2, PALS1, GNG10, SPG21, REPIN1, PTMA, PCDHB11, ZNF106, GRB10, RPS7, CD58, RWDD1, PRMT3, RPLP0,
METRN, ARL6IP5, DARS1, MRPS2, EBAG9, RPL26L1, PTDSS1, ITGAE, USO1, PJA1, ICE2, NCAPH, VPS35, MSL2, TMX1, SLC41A3, NAT10, MYO9A, RUVBL2, UXT, RPL32, STOML2, CTSC, INPP5F, MRPS15,
LMAN1, ARHGAP19, RPS10, ASNS, SETD5, PIBF1, ENTR1, GTPBP3, RPS15A, RPL30, RPP40, MTMR2, PDHB, ERLIN1, TIMP4, HSBP1, RPS13, ZNF189, SLK, TUBGCP4, CBFB, ALDH3A1, OCRL, SLC25A5, CCDC90B,
ABITRAM, VPS54, SNX19, RPL7, NOL8, CEP83, ABCC4, STUB1, RPL6, AMZ2, REV3L, INTS13, SEC61A1, METTL8, NUSAP1, RPL4, CIRBP, HSPD1, TKT, FHL5, ATP5PB, PGRMC1, MKRN2, LRIG3, RPP30,
RPS27, RXYLT1, HSD17B12, MELK, RBM6, RPS4X, HMGN1, COG5, EVL, PPM1H, PLS1, CCDC92, COPS5, GDI2, LMNB1, WASHC3, DLAT, TMED2, CHPT1, FAF1, PRKCB, CDCA4, TMOD3, TBC1D5, PTER,
INTS6, NUDT6, STARD13, TACC3, POLR2G, ZMYND11, CDC25C, SNUPN, ACO1, TOM1L1, RPL9, SMYD5, RPL28, SUGP2, TASOR2, PCOLCE2, TENT5C, CLIC4, VWA8, SH3BP4, IRX5, RMND1, CMC2, ALG8, ASXL2,
RALB, ANXA3, TSC22D1, NACA, EIF4EBP1, APIP, PPIH, PUS7L, PFAS, NCBP2, SELENOW, VPS28, CCNI, TSPYL1, ACTG1, MRPL34, TMSB4X, SET, PCYOX1L, TPX2, LRRC20, CUL4B, EXOSC9, RPL8, NUP54,
DPP8, HLTF, THAP12, SUPT20H, TTC1, MYDGF, RAI1, GALNT12, RPS3A, ACOD1, PSPC1, SDHAF3, RNPS1, ZBTB16, ANKRD28, MRPL17, BZW1, ATP5F1C, TRIM27, UBA2, BDNF, FER, CNDP2, CEP170, PTPN13,
ATP13A3, ANKRD27, SYNCRIP, HOXB9, TSPO, PTBP1, FOCAD, CEP112, RSL24D1, RPL41, COMMD1, CCSER2, DARS2, KIF23, NIPSNAP1, SLC25A13, CUL1, TLR4, EEF1A1, RPL23A, BLM, SENP6, MATR3, OAZ1, ECHS1,
PRSS2, TMEM258, PPP1R26, ABCB7, SNRPG, CEP63, SLC25A46, FZD4, KYAT1, CITED1, ZZZ3, EMC8, ATP5PD, SLC30A9, FAM216A, CCNF, RTCB, EGFR, CAMKMT, MED24, NSMAF, MRS2, NXT2, MDH1, NDUFAF3,
NOTCH2NLB, VRK2, PIGF, CDC123, AKR1B1, FKTN, HNRNPD, AGPS, HNRNPA3, PNISR, RPS12, KIF20B, RPL27A, SPINT2, GPD1L, NECTIN4, MCM3, LSM3, INPP1, ZNF587, MIS18A, HSP90AB1, MAPK9, ALG11, RPL19,
MAP3K2, NSMCE4A, SESN1, EIF4B, TRMT5, FXR1, TRIM24, CHSY1, NEDD4, GNPAT, TRIP13, AIMP2, SORD, MARCHF7, NCAPG2, RPS18, RRS1, RBL2, ZNF83, NOTCH2, ATP5PO, CEP43, GCFC2, ZBTB38, NPY5R,
SYBU, LTA4H, FIS1, RPL18, SHOC2, RBM28, ADSL, RPS15, DDX50, PDS5A, TFDP1, UTP11, WDR77, SNAPC1, IFT88, YTHDF2, FUT8, HNRNPM, CDK6, ARL6IP4, ACSL3, IFT52, UBA3, GPSM2, SUCLA2,
TMEM147, PTBP3, UQCRFS1, POTEF, TSPAN14, ZWILCH, PRC1, TTC27, IL6ST, SSR2, RPL27, GOLM1, NDUFA8
